CPC006 A375 24H-BRD-K53903639-80.0
Homo sapiens, Enrichr library LINCS L1000 Chem Pert

Set type: genes differentially expressed after treatment with a drug or compound
Resource: https://clue.io/

Up-regulated or higher (182):
ABI2, ACAA2, ACBD3, ACO2, ADAR, ADCK2, AGPAT3, AGPAT4, AHCYL2, AIRIM, AKR1C3, ALDH3A1, ALDH7A1, ALOX5AP, ALPG, ANK2, ANXA2P2, APBB2, APOE, ARFGAP1, ARHGAP12, ARHGAP26, ASMTL-AS1, ASRGL1, ATP2B3,
ATP2C1, ATP5MJ, ATXN2L, AURKA, BCL7C, BRD3OS, BTF3, BTF3P11, BTN2A1, BZW1, CACNA1I, CALHM2, CALU, CAP2, CAPN10, CCDC144A, CCND1, CCND2, CD3E, CDC14B, CEP104, CEP85, CLCN6, CLCNKB, CRYGB,
CRYGC, CTNNA1, CUX2, CYP2E1, DCAF11, DCAF6, DDX27, DECR2, DKK3, DLEC1, DMP1, DNAH6, DNAL4, DOCK6, DPF2, EI24, EIF1AX, ENPP1, EPS8, FBXO9, FOXC2, FSHB, GFAP, GJB3, GM2A,
GOLGB1, HEMK1, HLA-DRA, HLF, HLTF, HOXB8, ICAM3, IDH1, IDH2, IFT122, IFT74, IL16, IL1R1, ITCH, ITFG2, ITGB2, ITGB3, ITGB4, KAT7, KAT8, KAZN, KCNJ16, KCNMA1, KDM6A, KHDRBS3,
KIAA0509, KLHL11, KLHL26, KRT31, KRT84, L1CAM, LAMP2, LDAH, LINC00115, MAGI1, MCOLN1, MCTP1, MIF, MTCL1, MYO9B, NAV2, NOS3, NPBWR2, NPEPL1, NPM1, NPR2, NPTN, NR0B1, NR0B2, NR3C1,
NRSN2, NRTN, NRXN2, NT5C, NUP62, OAT, ODR4, OGFRL1, OR7E47P, P2RY2, P4HA2, PDE3B, PLEKHH3, PMAIP1, PPP1CB, PROS1, PRPF18, PRY, PSG1, PVALB, PVR, PYCR3, RAD50, RANBP9, RAP2A,
RBCK1, REEP4, RFC5, RPA1, RRAGA, RREB1, SATB2, SLC25A13, SLC27A3, SMIM7, SNX6, SPAG7, SUB1, SYTL2, TAF1A, TANC2, TBC1D1, TBC1D9, THY1, TIMP3, TNFRSF4, VAV3, VCL, WASHC3, WWOX,
YKT6, YME1L1, ZNF407, ZSCAN12, ZSCAN16, ZYX, ZZEF1

Down-regulated or lower (83):
- ADGRB3 (adhesion G protein-coupled receptor B3)
- SNHG32 (small nucleolar RNA host gene 32)
- CCZ1 (CCZ1 vacuolar protein trafficking and biogenesis associated)
- HLA-DMA (major histocompatibility complex, class II, DM alpha)
- KNG1 (kininogen 1)
- CHAT (choline O-acetyltransferase)
- HRC (histidine rich calcium binding protein)
- SPDEF (SAM pointed domain containing ETS transcription factor)
- EIF5A2 (eukaryotic translation initiation factor 5A2)
- GHR (growth hormone receptor)
- FDFT1 (farnesyl-diphosphate farnesyltransferase 1)
- EIF4B (eukaryotic translation initiation factor 4B)
- PTPN1 (protein tyrosine phosphatase non-receptor type 1)
- BGN (biglycan)
- EVA1B (eva-1 homolog B)
- DPYSL4 (dihydropyrimidinase like 4)
- ALAS1 (5'-aminolevulinate synthase 1)
- BIRC2 (baculoviral IAP repeat containing 2)
- PRKAR1B (protein kinase cAMP-dependent type I regulatory subunit beta)
- ASGR1 (asialoglycoprotein receptor 1)
- DUSP4 (dual specificity phosphatase 4)
- BBS4 (Bardet-Biedl syndrome 4)
- ATF7IP (activating transcription factor 7 interacting protein)
- IGFLR1 (IGF like family receptor 1)
- DNTTIP2 (deoxynucleotidyltransferase terminal interacting protein 2)
- CYP2A7P1 (cytochrome P450 family 2 subfamily A member 7 pseudogene 1)
- STX1A (syntaxin 1A)
- F3 (coagulation factor III, tissue factor)
- HCG4B (HLA complex group 4B)
- BNC1 (basonuclin zinc finger protein 1)
- BABAM2 (BRISC and BRCA1 A complex member 2)
- DNAI2 (dynein axonemal intermediate chain 2)
- GAA (alpha glucosidase)
- PIK3R4 (phosphoinositide-3-kinase regulatory subunit 4)
- PCM1 (pericentriolar material 1)
- TOP2A (DNA topoisomerase II alpha)
- PLEKHJ1 (pleckstrin homology domain containing J1)
- ADAM3A (ADAM metallopeptidase domain 3A (pseudogene))
- RFX5 (regulatory factor X5)
- MAP4K5 (mitogen-activated protein kinase kinase kinase kinase 5)
- ARHGEF2 (Rho/Rac guanine nucleotide exchange factor 2)
- GHITM (growth hormone inducible transmembrane protein)
- SMYD3 (SET and MYND domain containing 3)
- ARID1A (AT-rich interaction domain 1A)
- CDC42SE1 (CDC42 small effector 1)
- ARFGEF1 (ARF guanine nucleotide exchange factor 1)
- ADH5 (alcohol dehydrogenase 5 (class III), chi polypeptide)
- DDX18 (DEAD-box helicase 18)
- RADX (RPA1 related single stranded DNA binding protein, X-linked)
- GRN (granulin precursor)
- CSTF1 (cleavage stimulation factor subunit 1)
- TM9SF3 (transmembrane 9 superfamily member 3)
- LINC01565 (long independently transcribed non-coding RNA 1565)
- CEACAM5 (CEA cell adhesion molecule 5)
- CHST3 (carbohydrate sulfotransferase 3)
- TUBB6 (tubulin beta 6 class V)
- PPP1R9A (protein phosphatase 1 regulatory subunit 9A)
- FEZ2 (fasciculation and elongation protein zeta 2)
- RPS6 (ribosomal protein S6)
- ASAP3 (ArfGAP with SH3 domain, ankyrin repeat and PH domain 3)
- HADHB (hydroxyacyl-CoA dehydrogenase trifunctional multienzyme complex subunit beta)
- ASMT (acetylserotonin O-methyltransferase)
- CCDC92 (coiled-coil domain containing 92)
- ARHGAP28 (Rho GTPase activating protein 28)
- GTF2A2 (general transcription factor IIA subunit 2)
- FOXO3 (forkhead box O3)
- PTMA (prothymosin alpha)
- CAMSAP1 (calmodulin regulated spectrin associated protein 1)
- BRIX1 (biogenesis of ribosomes BRX1)
- PIGB (phosphatidylinositol glycan anchor biosynthesis class B)
- EBP (EBP cholestenol delta-isomerase)
- IFNA14 (interferon alpha 14)
- AHNAK (AHNAK nucleoprotein)
- CYP1A1 (cytochrome P450 family 1 subfamily A member 1)
- H3C11 (H3 clustered histone 11)
- YJU2 (YJU2 splicing factor homolog)
- AP1S2 (adaptor related protein complex 1 subunit sigma 2)
- KIFBP (kinesin family binding protein)
- BMP7 (bone morphogenetic protein 7)
- NMT1 (N-myristoyltransferase 1)
- ERN1 (endoplasmic reticulum to nucleus signaling 1)
- CCHCR1 (coiled-coil alpha-helical rod protein 1)
- CD69 (CD69 molecule)
